Organism: Rattus norvegicus
Source: Enrichr library DrugMatrix
Set type: genes differentially expressed in rat or human cells and tissues after a compound
Resource: https://ntp.niehs.nih.gov/drugmatrix/

Up-regulated or higher (297):
Lamb1, Slc4a4, Clu, Cmbl, Prph, Hao2, Atp5mf, Ip6k1, Cd63, Vim, Rpl29, Dcn, Pgcka1, Tagln2, Snw1, Chpt1, Dusp11, Gpx3, C7h8orf82, Rufy1, Decr1, Clta, Rpsa, Cbs, Aadat,
Cyp2e1, Rnpep, Alas1, Rpl13a, Wsb2, Cisd3, Ninj1, Hnrnpm, Slc25a3, Nlgn2, Fgf9, Sdcbp, Rps17, Zfp638, Rbbp7, Rpl35a, Pan3, Ywhah, Cdk1, Mgp, Ankrd10, Rbm39, Stard7, Smad5, Apoo,
S100a16, Ndufa5, Acta2, Psma4, Secisbp2l, Immt, Hif1a, Txnip, Timm8a1, Grhpr, Fahd2a, Ran, Cdhr5, Ndrg1, Slc25a10, Mfn2, Tardbp, Snn, Pdpk1, Selenop, Klhdc8a, Ndufb7, Tarbp2, Glb1, Kctd6,
Uba2, Calm2, Irak1, Adamts1, Cops6, Gpx2, Rps6, Ndfip1, Uqcrh, Ybx1, Ldhal1, Son, Nme2, Dynll1, Pck1, Clcnka, Luc7l2, Ccl2, Nop53, Emc10, Pgk1, Aldh3a2, Rps8, Furin, Fbxw5,
Jak3, Mrps5, Mal2, Pmpca, Paics, Irf2bpl, Vegfa, Sptlc1, Rpl23, Nfe2l2, Tmed9, Eif5, Bkgd, HIAT1, Slc22a1, Tagln, Stt3b, Nek9, Rps7-ps20, Ccl6, Hmgb1, Os9, Mxd4, Tgoln2, Myh9,
Pdcd2, Bcap31, Eln, Dus1l, Rab5if, Anpep, Anxa1, Lrpprc, Zc3h15-ps3, Mpnd, Ugdh, Vdac3, Psmb4, Hmgn1, Afg3l2, Prodh1, Mtarc2, Tubb4b, Tmem11, Fam120a, Ndufv2, Defb1, Sult1c2a, Dnajc9, Hadh,
Nudt4, Sdf4, Glod5, Pacc1, Rbm8a, Cic, Mrps25, Hk1, Trim35, Nptxr, Cct2, Slc25a25, Kank1, Mrps23, Ndufs2, Gnmt, Psph, Rpl32, Sorbs1, Atp5mc1, Igfbp5, Tuba1b, Dync1li2, Oplah, Egln1,
Sod1, Atp5mc3, C5h1orf210, Psat1, Chordc1, Emc3, Etfb, Btbd1, Cr1l, Rps11, Fbp1, Mtx2, Atp5f1a, Ndufs6, Rpl6, Aspa, Fxyd2, Cryab, Skap2, Grem1, Bpnt1, Tspan12, Cxxc5, Spp1, Fos,
Rnf130, Zfp36l1, Aqp4, Atp5f1d, Gspt1, Rps5, Col4a5, Popdc2, Herpud1, Cpt1a, Rpl10, G6pc1, Hspa8, Ctsd, Isyna1, Sod2, Crym, Adora3, Serpina3n, Nedd4l, Nt5e, Umod, Egf, Tm9sf1, Dyrk2,
Plpbp, Mdh2, Ccni, Pdia3, Flna, Akr1b1, Nr2f6, Acss2, Thap4, Ugp2, Rsrc2, Nisch, Chchd3, Mif, Stmn1, Rab17, LOC690109, Smtnl2, Lypla1, Mgat4b, Cfl1, Zfp36l2, Chmp5, Sephs2, Comt,
Sult1a1, Nupr1, Spop, C13h1orf116, Atp5f1c, H1f0, Wdr1, Rrad, Sh3bgrl3, Ubl3, Cnn3, Mrps35, Rps19, Gclm, Atp1b1, Park7, Xpo1, Trappc13, Ankrd13c, S100a4, Cand1, Arl8b, Ldhb, Cox7b, Ppp2cb,
Apcs, Ldha, Chdh, Cdv3l1, Lyz2, Pcbp1, Dnpep, Ptcd3, G0s2, Mpc1, Arhgap11a, Gbe1, Ppp1r1a, Acadvl, Hdip1, Kmo, Acy1, Snx2, Rnasek, Hspa5, Ccnt2, Ppp1cb

Down-regulated or lower (303):
Slc7a7, Srsf5, Lamtor2, Rmnd5a, Araf, Cbx6, Sparc, Haao, Cndp1, Prodh2, Plac8, Slc7a12, Fth1, Timm17a, Cox19, Ndufaf8, Tmem252, Tjp1, Igfbp3, Kmt2b, Abhd14b, Atf3, Atp5po, Bckdk, Slc40a1,
Rbp1, Dgkg, Dpp7, Tmem205, Tnfsf12, Klf9, Ccng1, Hacd2, Stau1, Sfrp2, Ndufa3, Prdx1, Mrps16, Pts, Ddx27, Dhrs1, Sfr1, Cstb, Lrpap1, Nedd8, Rock2, Serp1, Guk1, Lamp1, LOC302085,
Pgam1, Rab11a, Rnf5, Napa, Atp5mc2, Slc27a2, Bri3, Gstp1, Rin2, Arf4, Wdr45, Kdelr1, Cox14, Echs1, Exosc4, RGD1565157, Usp5, Gng13, Slc22a2, Pllp, Msrb1, Entpd4, Mrfap1, Cyp51, Sdf2l1,
Rps15, S100a1, Plekhb2, Selenbp1, Tns1, Echdc2, Fbln5, Acaa2, Jagn1, Sft2d1, Psmb7, Bckdhb, Gstt3, Dram2, Sgta, Nherf1, Mrpl15, Crtap, Uty, Coa5, Cnpy3, Sec11a, Atp6ap2, Gatm, RGD1561181,
Ralb, Rarres2, Urod, Tceal9, Odc1, Dio1, Ldhd, Cox7a2l, Bsg, Nat8f3, Mesd, Nme3, Rps20, Alad, Hdgfl2, Gal, Tmem147, Camk2n1, Med20, Naxe, Ppm1a, Ces1c, Eef1b2, Abhd14a, Ak2,
Ppp2ca, Col4a1, Ube2b, Lrp2, Rhoa, Cdip1, Tprg1l, Slc22a5, Cycs, Lhpp, Bach1, Ndufs7, Glyatl2, Taldo1, Dek, Slc7a9, Ikzf5, LOC103690178, Anapc15, Echdc1, Igsf11, Psmg1, Ethe1, Amfr, Agxt2,
Micos10, Arl1, Enpep, Dusp7, Minpp1, Tst, Tpsb2, Eps8, Fam98a, Swi5, Tor1aip1, Fads1, Pyroxd2, Ppp2r1b, Nap1l4, Kcna2, Lamtor1, Klk1b3, Adi1, Asic3, Ivns1abp, Npc2, Calm3, Tmem256, Sf3b2,
Galnt11, Coprs, Pfdn1, Hspe1, Pnp, Id2, Cltrn, Slc22a18, LOC100125365, Slc37a4, Uqcrc2, Cxcl10, Ndufb11, Pkig, Acsm2, Snx3, Palm2akap2, Mob4, Gss, Psma6, Ctsh, Thnsl2, Espn, Dcxr, Id3,
Psmb3, Slc22a12, Numb, Hprt1, Psme4, Uso1, Stmp1, Cdc50a, Ywhag, Me1, Plau, Scnm1, Fahd1, Itm2c, Usp2, Ctsl, RT1-Da, Tff3, Rheb, Gdi2, Slc6a18, Sar1b, Proc, Nit1, Coq7,
Psme1, Ndufb10, Nme1, Hbs1l, Copz1, Ube2z, Calb1, Dstn, Gclc, Slc17a5, Olfml1, Prss8, Prlr, Pgrmc1, Cth, Slc2a5, Tmed10, Higd2a, RT1-DMb, Tsku, Btbd2, Sc5d, Nudt16l1, Ctdsp1, Atp6v1c1,
Acaa1b, Cyb5a, Slc3a1, Hnmt, Txn1, Hmga2, Pah, Chst10, Tmem50a, Psmd2, Abi3bp, Pgap6, Dpp4, Rpl39, Thada, Mrps24, Ube2r2, Epcam, Folr1, Mrpl28, Dao, Slc6a8, Sumo3, Psma1, Maf,
Cbr4, Cisd1, Csde1, Macrod1, C18h18orf32, Maf1, Bloc1s2, Pccb, Atp5pb, Mgat3, Nr1h4, Eif2s1, Gucy1b2, Slc25a33, Rab29, Phpt1, Tpt1, Retsat, Nr0b2, Nus1, Psmc1, Uxt, Hacl1, Cryz, Cdc42,
Tmem126a, Septin4, Slc38a3

Set: Vancomycin-160 mg/kg in Saline-Rat-Kidney-3d
